GSE253113 1 V 0 AMIODARONE HUMAN
Homo sapiens, Enrichr library RummaGEO DrugPerturbations 2025

Study: GSE253113
Set type: genes differentially expressed after treatment with a drug or compound
Resource: https://rummageo.com/

Up-regulated or higher (74):
- AARS1 (alanyl-tRNA synthetase 1)
- ADCYAP1 (adenylate cyclase activating polypeptide 1)
- ADGRE1 (adhesion G protein-coupled receptor E1)
- AKNA (AT-hook transcription factor)
- AMPD3 (adenosine monophosphate deaminase 3)
- ANKRD22 (ankyrin repeat domain 22)
- ANKRD33 (ankyrin repeat domain 33)
- ARHGAP15 (Rho GTPase activating protein 15)
- BCL2A1 (BCL2 related protein A1)
- BTG1 (BTG anti-proliferation factor 1)
- C10orf90 (chromosome 10 open reading frame 90)
- C5orf47 (chromosome 5 open reading frame 47)
- CA5B (carbonic anhydrase 5B)
- CARD19 (caspase recruitment domain family member 19)
- CCDC125 (coiled-coil domain containing 125)
- CCL2 (C-C motif chemokine ligand 2)
- CCL3 (C-C motif chemokine ligand 3)
- CD44 (CD44 molecule (IN blood group))
- CD55 (CD55 molecule (Cromer blood group))
- CD69 (CD69 molecule)
- CDC42EP3 (CDC42 effector protein 3)
- CLEC7A (C-type lectin domain containing 7A)
- COBL (cordon-bleu WH2 repeat protein)
- COL6A2 (collagen type VI alpha 2 chain)
- CXXC1 (CXXC finger protein 1)
- DDIT3 (DNA damage inducible transcript 3)
- ENG (endoglin)
- EPG5 (ectopic P-granules 5 autophagy tethering factor)
- EPHA5 (EPH receptor A5)
- EVI2A (ecotropic viral integration site 2A)
- EYA4 (EYA transcriptional coactivator and phosphatase 4)
- FBXL5 (F-box and leucine rich repeat protein 5)
- FCER1G (Fc epsilon receptor Ig)
- FNDC9 (fibronectin type III domain containing 9)
- FPR1 (formyl peptide receptor 1)
- GK (glycerol kinase)
- GPCPD1 (glycerophosphocholine phosphodiesterase 1)
- GSTM2 (glutathione S-transferase mu 2)
- HOXB3 (homeobox B3)
- IER3 (immediate early response 3)
- INSIG1 (insulin induced gene 1)
- INSL4 (insulin like 4)
- JAG1 (jagged canonical Notch ligand 1)
- MCTP1 (multiple C2 and transmembrane domain containing 1)
- METTL9 (methyltransferase 9, His-X-His N1(pi)-histidine)
- MID2 (midline 2)
- MMP16 (matrix metallopeptidase 16)
- MSMO1 (methylsterol monooxygenase 1)
- MYT1 (myelin transcription factor 1)
- NAMPT (nicotinamide phosphoribosyltransferase)
- NCF2 (neutrophil cytosolic factor 2)
- NFIL3 (nuclear factor, interleukin 3 regulated)
- NFKBIA (NFKB inhibitor alpha)
- P2RX7 (purinergic receptor P2X 7)
- PLEK (pleckstrin)
- PLSCR4 (phospholipid scramblase 4)
- PPP1R15A (protein phosphatase 1 regulatory subunit 15A)
- PRAMEF19 (PRAME family member 19)
- PSTPIP2 (proline-serine-threonine phosphatase interacting protein 2)
- PTX3 (pentraxin 3)
- RAB3GAP2 (RAB3 GTPase activating non-catalytic protein subunit 2)
- RHOQ (ras homolog family member Q)
- RNF130 (ring finger protein 130)
- SERPINA1 (serpin family A member 1)
- SGK1 (serum/glucocorticoid regulated kinase 1)
- SLC7A8 (solute carrier family 7 member 8)
- SQSTM1 (sequestosome 1)
- STMN2 (stathmin 2)
- SWT1 (SWT1 RNA endoribonuclease homolog)
- TMBIM4 (transmembrane BAX inhibitor motif containing 4)
- TMEM154 (transmembrane protein 154)
- TNFAIP3 (TNF alpha induced protein 3)
- TRIB3 (tribbles pseudokinase 3)
- XPOT (exportin for tRNA)

Down-regulated or lower (93):
- ZCCHC3 (zinc finger CCHC-type containing 3)
- PLK1 (polo like kinase 1)
- WFDC11 (WAP four-disulfide core domain 11)
- FKBP5 (FKBP prolyl isomerase 5)
- MCM5 (minichromosome maintenance complex component 5)
- MCM7 (minichromosome maintenance complex component 7)
- FKBP1A (FKBP prolyl isomerase 1A)
- POLE (DNA polymerase epsilon, catalytic subunit)
- CDK2 (cyclin dependent kinase 2)
- UBAP2 (ubiquitin associated protein 2)
- RPN2 (ribophorin II)
- RCC2 (regulator of chromosome condensation 2)
- SCD (stearoyl-CoA desaturase)
- BRCA1 (BRCA1 DNA repair associated)
- MCM3 (minichromosome maintenance complex component 3)
- VARS1 (valyl-tRNA synthetase 1)
- SLBP (stem-loop histone mRNA binding protein)
- EP400 (E1A binding protein p400)
- PIGW (phosphatidylinositol glycan anchor biosynthesis class W)
- RFWD3 (ring finger and WD repeat domain 3)
- CDCA3 (cell division cycle associated 3)
- HSPH1 (heat shock protein family H (Hsp110) member 1)
- SMCR8 (SMCR8-C9orf72 complex subunit)
- POU4F1 (POU class 4 homeobox 1)
- MCM4 (minichromosome maintenance complex component 4)
- NOL6 (nucleolar protein 6)
- FNBP1 (formin binding protein 1)
- DDC (dopa decarboxylase)
- CNMD (chondromodulin)
- PALD1 (phosphatase domain containing paladin 1)
- CD4 (CD4 molecule)
- UBE4B (ubiquitination factor E4B)
- FEN1 (flap structure-specific endonuclease 1)
- SMIM44 (small integral membrane protein 44)
- UBE2T (ubiquitin conjugating enzyme E2 T)
- SNRNP200 (small nuclear ribonucleoprotein U5 subunit 200)
- SLC7A1 (solute carrier family 7 member 1)
- UBTF (upstream binding transcription factor)
- GTF3C5 (general transcription factor IIIC subunit 5)
- ZNF395 (zinc finger protein 395)
- RTN1 (reticulon 1)
- MLC1 (modulator of VRAC current 1)
- MSH6 (mutS homolog 6)
- HADH (hydroxyacyl-CoA dehydrogenase)
- UBP1 (upstream binding protein 1)
- HNRNPF (heterogeneous nuclear ribonucleoprotein F)
- SLC22A3 (solute carrier family 22 member 3)
- SFPQ (splicing factor proline and glutamine rich)
- ECE1 (endothelin converting enzyme 1)
- SERPINH1 (serpin family H member 1)
- ALDOC (aldolase, fructose-bisphosphate C)
- STT3A (STT3 oligosaccharyltransferase complex catalytic subunit A)
- POLE3 (DNA polymerase epsilon 3, accessory subunit)
- TXNIP (thioredoxin interacting protein)
- DAGLB (diacylglycerol lipase beta)
- KHSRP (KH-type splicing regulatory protein)
- FA2H (fatty acid 2-hydroxylase)
- CDC20 (cell division cycle 20)
- EWSR1 (EWS RNA binding protein 1)
- CDCA7 (cell division cycle associated 7)
- DCTPP1 (dCTP pyrophosphatase 1)
- THOP1 (thimet oligopeptidase 1)
- LDHA (lactate dehydrogenase A)
- TSPOAP1 (TSPO associated protein 1)
- ICMT (isoprenylcysteine carboxyl methyltransferase)
- TTI1 (TELO2 interacting protein 1)
- ACOD1 (aconitate decarboxylase 1)
- MAT2A (methionine adenosyltransferase 2A)
- MKI67 (marker of proliferation Ki-67)
- COA7 (cytochrome c oxidase assembly factor 7)
- ZAR1L (zygote arrest 1 like)
- HDLBP (high density lipoprotein binding protein)
- ESYT1 (extended synaptotagmin 1)
- RPL7L1 (ribosomal protein L7 like 1)
- STMN1 (stathmin 1)
- POLGARF (POLG alternative reading frame)
- LETM1 (leucine zipper and EF-hand containing transmembrane protein 1)
- CYB561D1 (cytochrome b561 family member D1)
- TXNDC5 (thioredoxin domain containing 5)
- SNRPD2 (small nuclear ribonucleoprotein D2 polypeptide)
- TOP2A (DNA topoisomerase II alpha)
- SMC1A (structural maintenance of chromosomes 1A)
- BAHCC1 (BAH domain and coiled-coil containing 1)
- CHST10 (carbohydrate sulfotransferase 10)
- RRM2 (ribonucleotide reductase regulatory subunit M2)
- BCR (BCR activator of RhoGEF and GTPase)
- TCOF1 (treacle ribosome biogenesis factor 1)
- SF3B2 (splicing factor 3b subunit 2)
- MEGF8 (multiple EGF like domains 8)
- LARP1 (La ribonucleoprotein 1, translational regulator)
- PGA4 (pepsinogen A4)
- SUPT16H (SPT16 homolog, facilitates chromatin remodeling subunit)
- CACYBP (calcyclin binding protein)
